Organism: Homo sapiens
Source: Harmonizome dataset Tahoe Therapeutics Tahoe 100M Perturbation Atlas
Set type: drug perturbation
Association: gene-drug perturbation associations by differential expression of gene following drug perturbation
Measurement: gene expression by RNA-seq

Increased expression (100):
- TRIO (trio Rho guanine nucleotide exchange factor)
- MYH9 (myosin heavy chain 9)
- FLNB (filamin B)
- NAMPT (nicotinamide phosphoribosyltransferase)
- ABCA1 (ATP binding cassette subfamily A member 1)
- ZNF841 (zinc finger protein 841)
- NDRG1 (N-myc downstream regulated 1)
- ATP13A3 (ATPase 13A3)
- PHLDB2 (pleckstrin homology like domain family B member 2)
- GBE1 (1,4-alpha-glucan branching enzyme 1)
- PALM2AKAP2 (PALM2 and AKAP2 fusion)
- FNDC3B (fibronectin type III domain containing 3B)
- VEGFA (vascular endothelial growth factor A)
- SLC12A8 (solute carrier family 12 member 8)
- UBA6 (ubiquitin like modifier activating enzyme 6)
- NAV2 (neuron navigator 2)
- KLF7 (KLF transcription factor 7)
- SMAD3 (SMAD family member 3)
- PLEC (plectin)
- ELL2 (elongation factor for RNA polymerase II 2)
- SOD2 (superoxide dismutase 2)
- UGCG (UDP-glucose ceramide glucosyltransferase)
- B4GALT5 (beta-1,4-galactosyltransferase 5)
- SPAG9 (sperm associated antigen 9)
- FLNA (filamin A)
- HUWE1 (HECT, UBA and WWE domain containing E3 ubiquitin protein ligase 1)
- ANKRD10 (ankyrin repeat domain 10)
- ABTB2 (ankyrin repeat and BTB domain containing 2)
- PRRC2B (proline rich coiled-coil 2B)
- AFAP1 (actin filament associated protein 1)
- CEP250 (centrosomal protein 250)
- HLA-C (major histocompatibility complex, class I, C)
- ADM (adrenomedullin)
- TNIP1 (TNFAIP3 interacting protein 1)
- IL6ST (interleukin 6 cytokine family signal transducer)
- RICTOR (RPTOR independent companion of MTOR complex 2)
- NUP58 (nucleoporin 58)
- ZFAND3 (zinc finger AN1-type containing 3)
- CD44 (CD44 molecule (IN blood group))
- PPFIA1 (PPFI scaffold protein A1)
- STK4 (serine/threonine kinase 4)
- FMNL2 (formin like 2)
- NFAT5 (nuclear factor of activated T cells 5)
- HIF1A (hypoxia inducible factor 1 subunit alpha)
- ARGLU1 (arginine and glutamate rich 1)
- FUS (FUS DNA/RNA binding protein)
- BHLHE40 (basic helix-loop-helix family member e40)
- TAF15 (TATA-box binding protein associated factor 15)
- SPTBN1 (spectrin beta, non-erythrocytic 1)
- AGFG1 (ArfGAP with FG repeats 1)
- ANKRD11 (ankyrin repeat domain 11)
- APP (amyloid beta precursor protein)
- PDE10A (phosphodiesterase 10A)
- OGA (O-GlcNAcase)
- NUMA1 (nuclear mitotic apparatus protein 1)
- TPD52 (tumor protein D52)
- USP9X (ubiquitin specific peptidase 9 X-linked)
- KLC1 (kinesin light chain 1)
- DYNC1H1 (dynein cytoplasmic 1 heavy chain 1)
- NONO (non-POU domain containing octamer binding)
- WTAP (WT1 associated protein)
- PLIN2 (perilipin 2)
- MARCHF6 (membrane associated ring-CH-type finger 6)
- PPP6R3 (protein phosphatase 6 regulatory subunit 3)
- IL1RAP (interleukin 1 receptor accessory protein)
- HNRNPH1 (heterogeneous nuclear ribonucleoprotein H1)
- HIVEP2 (HIVEP zinc finger 2)
- NEDD4L (NEDD4 like E3 ubiquitin protein ligase)
- ARRDC3 (arrestin domain containing 3)
- WAC (WW domain containing adaptor with coiled-coil)
- UBR5 (ubiquitin protein ligase E3 component n-recognin 5)
- PTK2 (protein tyrosine kinase 2)
- SPTAN1 (spectrin alpha, non-erythrocytic 1)
- ZFR (zinc finger RNA binding protein)
- EEF2 (eukaryotic translation elongation factor 2)
- PUM1 (pumilio RNA binding family member 1)
- SWAP70 (switching B cell complex subunit SWAP70)
- AFF1 (ALF transcription elongation factor 1)
- FNIP1 (folliculin interacting protein 1)
- PODXL (podocalyxin like)
- GALNT2 (polypeptide N-acetylgalactosaminyltransferase 2)
- SFTPA2 (surfactant protein A2)
- MKI67 (marker of proliferation Ki-67)
- ASAP1 (ArfGAP with SH3 domain, ankyrin repeat and PH domain 1)
- PRRC2C (proline rich coiled-coil 2C)
- DENND5A (DENN domain containing 5A)
- NGLY1 (N-glycanase 1)
- KDM6A (lysine demethylase 6A)
- UPP1 (uridine phosphorylase 1)
- SAMD4A (sterile alpha motif domain containing 4A)
- SLC25A37 (solute carrier family 25 member 37)
- RAB8B (RAB8B, member RAS oncogene family)
- CCL5 (C-C motif chemokine ligand 5)
- ETS1 (ETS proto-oncogene 1, transcription factor)
- FAM107B (family with sequence similarity 107 member B)
- AFDN (afadin, adherens junction formation factor)
- CBFA2T2 (CBFA2/RUNX1 partner transcriptional co-repressor 2)
- DENND4C (DENN domain containing 4C)
- HIVEP1 (HIVEP zinc finger 1)
- DST (dystonin)

Decreased expression (100):
SERPINE1 IGFBP3 NALF1 GAPDH POTEF MT2A DEK FN1 FTL HSP90AA1 TMSB10 LDHA EXT1 ARF4 VIM TPM1 ERBIN ENO1 PFN1 HSPA5 PKM RPS6 HSP90AB1 SEMA5A GLIS3
CTSD SMC4 MARCKS NUCKS1 DIAPH3 ACTG1 F3 ABI3BP MAP1B RHOBTB3 SCFD2 ZNF804A HSPD1 PLCB4 KRT7 EIF4G2 TPI1 PCBP2 TGFB2 TENM3 HLA-A C6orf62 VEGFC RBMS3 CCND1
P4HB CCDC80 SULF1 FTH1 LOX HMGB1 ATP5F1B SCD TMBIM6 TPM4 TUBA1B TXNRD1 YWHAB CENPF S100A6 EGR1 RPLP2 LGALS3BP TUBB NRXN3 SLIT2 HMGA1 CMSS1 TAPBP CALD1
IFITM3 PPME1 LIMA1 AXL CDKAL1 MYADM HSP90B1 CRIM1 EIF4G3 SAMD12 PTPN14 PARP14 UGGT2 ALCAM BLZF1 COG6 ZBTB20 IMMP2L TPX2 VCL DDAH1 POSTN EIF2AK2 DPYD HLA-B

Gene set: Cyclosporin A_J82
Cyclosporin A perturbation in J82 cell line (Tahoe Therapeutics)
